Organism: Homo sapiens
Source: Enrichr library Sciplex Drug Perturbation Signatures 2025
Set type: genes differentially expressed after treatment with a drug or compound
Resource: https://jaspar.elixir.no/

Up-regulated or higher (498):
AARS1, ABHD11, ABL2, ACAP2, ACIN1, ACTR2, ADAM15, ADAMTS19, ADCK1, ADISSP, AFAP1, AGPAT5, AGR2, AHCYL2, AKAP10, AKAP9, ALCAM, ALS2, AMOTL2, AP2B1, APPBP2, ARB2A, ARHGAP12, ARHGAP24, ARHGAP35,
ARPC2, ARRDC1, ASTN2, ATF7, ATG7, ATG9A, ATMIN, ATP13A1, ATP5F1E, ATP6AP1, ATP6AP2, ATP6V1A, ATXN1, AURKA, BAZ1B, BCAS3, BCL2L1, BLVRB, BMPR2, BRD3, BTBD9, CA12, CALCR, CAMK2G, CAMKMT,
CAMTA1, CAPNS1, CC2D1A, CCND1, CCNI, CCT4, CCT7, CDH18, CDKAL1, CDPF1, CELSR2, CENPF, CEP128, CEP350, CFAP97D1, CHDH, CHKA, CLASP2, CLDN3, CLDN7, CLOCK, CLPX, CLTB, CMSS1, CNIH4,
CNKSR3, CNOT1, COL4A5, COX15, CRAMP1, CRYBG1, CSDE1, CSNK1D, CST3, CTNNA3, CTNND1, CTSA, CTSB, CTSD, CTTN, CUEDC1, CUX1, DARS1, DCAF7, DCTN1, DCTN5, DCTPP1, DCUN1D1, DDB2, DDX50,
DDX56, DEGS2, DHDDS, DHTKD1, DHX36, DNAAF5, DNAJC2, DOCK4, DTNA, ECHS1, EDA, EIF1, EIF3B, EIF3K, EIF4B, EIF5AL1, EIF5B, ELAPOR1, ELMOD3, ELOF1, ELP2, EML4, EMP2, ENO1, EPB41L5,
EPCAM, EPHA4, ERBB4, ERGIC2, ERN1, ESR1, ESYT2, FAF2, FANCI, FBH1, FBXO34, FBXW11, FBXW5, FKBP4, FLNA, FLNB, FTH1, FUS, FYCO1, GAPDH, GAPVD1, GATAD1, GDF15, GK5, GLRA3,
GLRX3, GNA14, GNAS, GOLGA8B, GOT2, GPC6, GPHRA, GPRC5A, GRHL2, GSE1, GSPT1, GTF3C3, H1-10, H2AJ, H2AZ2, HACD2, HACD3, HADHA, HARS1, HEATR5A, HECTD1, HERC4, HIP1, HMCN1, HMMR,
HNRNPU, HNRNPUL1, HSPA8, HSPA9, HSPH1, HUWE1, IARS1, IBTK, IGF1R, IGF2R, IGFBP5, IMMP2L, ISOC1, ITPR2, ITSN2, IWS1, JMJD8, JPT2, KARS1, KDM4A, KIF20B, KIF21A, KPNA3, KRT18, KRT19,
KRT8, KSR2, KTN1, LAMP2, LARGE1, LARP1, LDLRAD4, LMBR1, LMNA, LOC112694756, LPP, LRBA, LRP10, LRP1B, LTAP1, LYPLA1, MACF1, MACROD1, MACROD2, MALRD1, MAML3, MAN2A1, MAP3K20, MAP3K7, MAP4K3,
MBTD1, MCU, METRN, MIA3, MICU1, MIPEP, MKI67, MMAB, MORC3, MRPL13, MRPL37, MRPS18B, MRPS21, MTG2, MXI1, MYBL1, MYCBP2, MYOF, NAA25, NBAS, NCOA4, NDRG3, NDUFA10, NDUFV1, NECTIN1,
NELFCD, NHERF1, NHS, NINL, NMD3, NMRAL1, NR2C1, NR2F2, NR6A1, NRBP1, NRDC, NRG3, NT5C2, NUBPL, NUDT5, NUP153, NUP54, NUSAP1, OAZ1, OCLN, OLA1, OPA3, OPHN1, ORAI1, ORAI2,
OSBPL9, OTUD7B, PACS1, PALS1, PARP1, PBX3, PCBP2, PCDHB16, PCLO, PCNX1, PDE8A, PEDS1, PGR, PHB2, PHF19, PHPT1, PHYKPL, PIK3C2A, PIK3R1, PLXDC2, PMPCA, PODXL2, POLA1, POLR2G, POTEF,
PPCDC, PPDPF, PPIB, PPL, PPM1G, PPP1R12B, PPP1R21, PPP3CA, PREX1, PRKCE, PRKX, PRMT5, PRR11, PSMB3, PSMC3, PSMD1, PSMD11, PSMD2, PSMD4, PTBP1, PTGES2, PTK2, PTPN1, PTPN11, PTPN14,
PTPRE, PTPRG, PWWP2A, QRICH1, QSER1, R3HDM1, RAB11FIP3, RAB21, RABEP1, RABEPK, RABGAP1, RACK1, RAD21, RAD23B, RAD51B, RAD52, RBM14-RBM4, RBM8A, RET, RGS6, RHOBTB3, RNF10, RNF216, RNMT, ROBO1,
RPL11, RPL12, RPL13A, RPL18, RPL29, RPL30, RPL32, RPL35, RPL37A, RPL6, RPL7L1, RPLP0, RPRD2, RPS12, RPS17, RPS29, RPS3, RPS4X, RPS5, RPS7, RPSA, RRBP1, RSL1D1, RSU1, RTN4,
RXYLT1, SAMD1, SAPCD2, SARS2, SCAF8, SDC4, SEMA5A, SERBP1, SET, SETD2, SETD3, SFPQ, SH3GL1, SKP1, SLC1A5, SLC24A3, SLC25A5, SLC27A4, SLC29A2, SLC30A9, SLC31A1, SLC35B2, SLC35E1, SLC37A3, SLC39A11,
SLC6A4, SLC7A1, SLCO3A1, SLF2, SMAD2, SMARCB1, SMC4, SMG5, SMIM14, SMIM44, SNX14, SPG7, SPOP, SPTLC2, SRBD1, SRP54, SRRM2, SS18L1, SSH1, ST8SIA6, STARD10, STARD13, STC2, STOM, STRBP,
STRN, SUGP2, SUMO2, SUN1, SURF4, SYNCRIP, SYTL2, TAGLN2, TANK, TCFL5, TENT4A, TET3, THRAP3, TM9SF2, TMED3, TMEM178B, TNKS2, TNRC18, TOM1L2, TPD52L1, TPI1, TPX2, TRAF3, TRAP1, TRMT1L,
TRPC4AP, TSPAN15, TSR1, TTC9C, TTF1, TUBA1B, TUBB, TUBD1, TUBGCP5, TUFM, UBAP2, UBC, UBE2G2, UBE2V2, UBL4A, UBTF, UBXN2B, UGDH, UGGT2, UIMC1, USP12, USP54, UTP14A, UTP18, UTP20,
VTA1, VTI1A, WAC, WDFY3, WDHD1, WDPCP, WDR44, WNK2, WWOX, WWP1, YBX1, YWHAB, YWHAG, ZC3H13, ZC3H8, ZCCHC7, ZFHX3, ZFP36L1, ZFR, ZFYVE21, ZMYND11, ZNF367, ZNF609

Down-regulated or lower (500):
ABCA12, ABCB9, ABI2, ACOT7, ACSL3, ACTG1, ACTN4, ACTR3, ACYP2, ADAM10, ADCY1, ADCY9, ADGRG6, AFF4, AGAP1, AGO2, AGO4, AK1, AKAP13, ALMS1, ANK3, ANKFY1, ANP32A, AOPEP, APBB2,
AREG, ARF4, ARFGEF2, ARID1B, ARID4B, ARL15, ARL6IP1, ARMC9, ARRB1, ASH1L, ASPM, ATAD2, ATF7IP, ATP2A2, ATP2B1, ATP6V0A1, ATP9A, ATRNL1, ATRX, ATXN2, ATXN7, AZIN1, B4GALT1, BAG1, BBX,
BCAS2, BCAS4, BCKDHB, BCL2, BDP1, BLTP2, BMP7, BMPR1B, BPTF, BRCA1, BRD4, BRIP1, BRWD1, BTBD1, BTBD7, CA8, CABIN1, CADPS2, CAMK2D, CBFA2T2, CBL, CBX1, CBX3, CBX5, CCDC186,
CCNT1, CDK4, CDT1, CDV3, CEMIP2, CEP95, CERCAM, CERS6, CGN, CHCHD3, CHD6, CHEK2, CKAP4, CLASP1, CLSTN1, CLSTN2, CLTC, CMTM8, CNNM2, COPB2, COX6C, CRKL, CSE1L, CSTPP1, CTNNA1,
CTNND2, CYBA, CYP1B1, CYP20A1, CYRIB, D2HGDH, DAND5, DCAKD, DCDC2, DDHD1, DENND1A, DIAPH2, DICER1, DIDO1, DLC1, DLG1, DNAJB14, DNAJC1, DNM2, DSCAM, DSPP, DSTN, DYM, DYNC2I2, ECE1,
EEIG2, EGLN1, EGR1, EIF5, ENOSF1, EPB41, EPC2, EPHA6, EPN2, EPS15L1, ERBB3, ERBIN, ERC2, ESYT1, ETF1, EVL, EXOC5, EXT1, FAF1, FAHD1, FAM177A1, FBXL17, FERMT2, FGF13, FHIP1A,
FMN1, FOXJ3, FOXK1, FOXK2, FOXO1, FOXP1, FRMD5, FRS2, FRYL, FZR1, G2E3, GALNT3, GATA3, GCC2, GFRA1, GGA2, GMPS, GNA12, GNAI3, GOLGB1, GOLPH3L, GPD1L, GPHN, GPR137C, GRB2,
GREB1, GTF2IRD1, H2AC6, H2BC8, H3-3B, HEATR6, HECTD4, HECW2, HELZ2, HERC2, HIF1A, HIPK1, HIVEP1, HLA-A, HLCS, HNRNPA3, HNRNPF, HOOK2, ICA1, IDI1, IFI27, IFI6, INPP4B, INSIG1, INVS,
IQGAP1, IRF3, ITGB1, ITM2B, ITPK1, JARID2, JUP, KAZN, KDM2A, KDM5B, KDM6A, KDM6B, KHDC1, KIAA1217, KMT2C, KPNB1, KYNU, LANCL2, LATS1, LCOR, LDLR, LGALS3BP, LIMA1, LLGL2, LMNB2,
LOC102724023, LONRF2, LRIG1, LRRFIP1, MACC1, MAP2K4, MAP3K1, MAP3K2, MAP4K4, MAP7, MAPK1, MAPK1IP1L, MAU2, MAVS, MAX, MB21D2, MBNL1, MCCC2, MCM3AP, MED12L, MED13, MED13L, MGAT4A, MIDEAS, MIDN,
MKLN1, MLLT3, MLPH, MMP16, MMS22L, MON2, MREG, MTDH, MTOR, MTREX, MXD1, MYO10, NAALADL2, NALF1, NBEAL1, NCOA2, NCOA3, NCOR1, NDUFS4, NEBL, NEO1, NIPSNAP2, NOS1AP, NPAS3, NPTN,
NQO1, NR2C2, NRCAM, NRIP1, NSD1, NUP210, OGA, OSBPL10, OSBPL1A, PAICS, PAN3, PARD3, PARD6B, PARP4, PATJ, PCDH7, PCDH9, PCED1B, PDS5A, PDXK, PEBP1, PFKP, PHACTR4, PHF12, PHLPP2,
PI4KB, PIEZO1, PIP4K2A, PITPNB, PKN2, PLCB1, PLXNA4, PMEPA1, POLR2A, PPM1H, PPP2R2D, PPP2R3A, PPP4R1, PPP6R3, PRKAG2, PRKAR1A, PRKCA, PRKD2, PRLR, PRRC2B, PSEN1, PTBP3, RAB10, RAB2A, RAB31,
RABGAP1L, RAI1, RALY, RANBP17, RANBP9, RAP1B, RAPGEF1, RAPH1, RASSF8, RBM33, RBMX, RBPMS, RCOR1, RERG, RHOD, RICTOR, RIN2, RNASE1, RNF130, RNF168, RPL15, RPL28, RPL31, RPL4, RPS11,
RPS19, RPS25, RTN4RL1, S100A10, S100A13, SAMD4A, SAP30BP, SASH1, SATB2, SCARB2, SCD, SCLT1, SDK1, SEC11A, SEMA3C, SENP5, SERPINA2, SESTD1, SF3B3, SFTPA2, SFXN2, SGMS1, SGSM2, SHARPIN, SIN3A,
SIPA1L3, SKA2, SKIL, SLC12A2, SLC25A33, SLC2A13, SLC38A1, SLC39A9, SLC7A2, SLC9A7, SLMAP, SMAP1, SMARCC2, SMG1, SMG6, SMURF1, SMURF2, SNRPD2, SPATS2, SPINT2, SPPL2A, SPRED2, SPTSSB, SQSTM1, SREBF1,
SRGAP1, SRSF11, STAG2, STAT1, STK24, STK39, STX17, STYXL1, SUCLG2, SYNE2, TACC3, TANC2, TAPBP, TBC1D5, TCF12, TENM3, TENT2, TEX2, TFDP2, TFF1, TFF3, TGOLN2, THBS1, THOC7, THRB,
THSD4, TIAM1, TIPARP, TLN1, TM7SF2, TMBIM6, TMEM120B, TMEM164, TMPRSS4, TMTC2, TP53, TPM4, TPT1, TRA2A, TRA2B, TRAK1, TRIM37, TRIP12, TRMT2B, TRPM7, TRPS1, TTC28, TTC8, TXNIP, UBA1,
UBAP2L, UBB, UBE2E1, UBE2H, UBE2K, UBE2Z, UBR2, UBR5, UBXN7, ULK2, UNK, USP22, USP32, USP34, USP37, USP9X, UTRN, UVRAG, VCL, VMP1, VPS13A, VPS39, VPS41, VPS53, VPS8,
WBP1L, WDFY1, WFS1, WIPF1, WWC1, WWTR1, XPO1, XYLT1, YWHAE, YWHAZ, ZBTB7A, ZC3H18, ZCCHC10, ZDHHC14, ZFAND3, ZFAND6, ZHX2, ZMYM2, ZMYND8, ZNF280D, ZNF518A, ZNF644, ZNF718, ZSWIM6, ZZEF1

Set: MCF7 LINIFANIB 1ΜM 24H
